Organism: Homo sapiens
Source: Harmonizome dataset LINCS L1000 CMAP Signatures of Differentially Expressed Genes for Small Molecules
Set type: small molecule perturbation
Association: gene-small molecule associations by differential expression of gene following small molecule perturbation
Measurement: gene expression by L1000 assay

Increased expression (26):
GSTM3 ID3 STXBP1 CASP2 CYP4B1 TRD LPAR6 APP HOXA5 CDC42 PCP4 SFTPB RAB15 1060P11.3 LYRM1 P2RY14 MMP12 SET SH3YL1 RND3 SLC6A8 TACSTD2 ID1 ID4 PGGHG
EIF5A

Decreased expression (30):
- ABCC5 (ATP binding cassette subfamily C member 5)
- AKR1C3 (aldo-keto reductase family 1 member C3)
- ANPEP (alanyl aminopeptidase, membrane)
- ARG1 (arginase 1)
- ATP1B1 (ATPase Na+/K+ transporting subunit beta 1)
- BID (BH3 interacting domain death agonist)
- CBR3 (carbonyl reductase 3)
- CD36 (CD36 molecule (CD36 blood group))
- CFB (complement factor B)
- CFH (complement factor H)
- CPS1 (carbamoyl-phosphate synthase 1)
- CYBRD1 (cytochrome b reductase 1)
- E2F2 (E2F transcription factor 2)
- FGB (fibrinogen beta chain)
- GNAI1 (G protein subunit alpha i1)
- GOLM1 (golgi membrane protein 1)
- IL6 (interleukin 6)
- LCN2 (lipocalin 2)
- LGALS3BP (galectin 3 binding protein)
- MFAP5 (microfibril associated protein 5)
- PCNA (proliferating cell nuclear antigen)
- PCSK6 (proprotein convertase subtilisin/kexin type 6)
- RARRES1 (retinoic acid receptor responder 1)
- SLC39A14 (solute carrier family 39 member 14)
- SLPI (secretory leukocyte peptidase inhibitor)
- SNRPB (small nuclear ribonucleoprotein polypeptides B and B1)
- SUPV3L1 (Suv3 like RNA helicase)
- TNFAIP6 (TNF alpha induced protein 6)
- TNNT1 (troponin T1, slow skeletal type)
- TUBA4A (tubulin alpha 4a)

Gene set: BRD-K93747373_HG-5-113-01_MDAMB231_3_h_0.04_um
